BRD-A06352508_SB 218078_HCC515_6.0_h_10.0_um
Homo sapiens, Harmonizome dataset LINCS L1000 CMAP Signatures of Differentially Expressed Genes for Small Molecules

Set type: small molecule perturbation
Association: gene-small molecule associations by differential expression of gene following small molecule perturbation
Measurement: gene expression by L1000 assay

Increased expression (42):
- NEAT1 (nuclear paraspeckle assembly transcript 1)
- MYLK (myosin light chain kinase)
- BBOX1 (gamma-butyrobetaine hydroxylase 1)
- PITX1 (paired like homeodomain 1)
- G0S2 (G0/G1 switch 2)
- SCGB2A1 (secretoglobin family 2A member 1)
- TBX2 (T-box transcription factor 2)
- PLS1 (plastin 1)
- 1060P11.3
- HAND2-AS1 (HAND2 antisense RNA 1)
- BEX4 (brain expressed X-linked 4)
- RGCC (regulator of cell cycle)
- EFNB2 (ephrin B2)
- H1-2 (H1.2 linker histone, cluster member)
- CP (ceruloplasmin)
- RRAGD (Ras related GTP binding D)
- VEGFA (vascular endothelial growth factor A)
- KRT23 (keratin 23)
- SERPINB2 (serpin family B member 2)
- EREG (epiregulin)
- SOX9 (SRY-box transcription factor 9)
- DEFB1 (defensin beta 1)
- S100A14 (S100 calcium binding protein A14)
- REEP1 (receptor accessory protein 1)
- MRPS2 (mitochondrial ribosomal protein S2)
- CHI3L1 (chitinase 3 like 1)
- CEACAM5 (CEA cell adhesion molecule 5)
- TDO2 (tryptophan 2,3-dioxygenase)
- GUCY1B1 (guanylate cyclase 1 soluble subunit beta 1)
- GEM (GTP binding protein overexpressed in skeletal muscle)
- GUCY1A1 (guanylate cyclase 1 soluble subunit alpha 1)
- LOC100505650
- CLC (Charcot-Leyden crystal galectin)
- PPP1R3C (protein phosphatase 1 regulatory subunit 3C)
- PTPRO (protein tyrosine phosphatase receptor type O)
- HBB (hemoglobin subunit beta)
- CD24 (CD24 molecule)
- EGR1 (early growth response 1)
- ESR1 (estrogen receptor 1)
- H2BC5 (H2B clustered histone 5)
- S100P (S100 calcium binding protein P)
- ORM1 (orosomucoid 1)

Decreased expression (56):
ASPM UGDH KIF14 BASP1 TLE1 CHN2 AKAP7 INHBA TGIF1 CDKN1B KTN1 IGF1R TRAK2 SORL1 TOP2A TFPI PRKCA HES1 RASA1 RGS1 HSD17B11 TARP SMAD3 IL6 CADM1
ETV1 ATRX HOXA5 RHOBTB3 NUCKS1 PPP3CA IRS2 LAT2 CARMIL1 DLGAP5 BMP6 CMAHP MDFIC ALCAM CD55 FBN1 BMP2 DENND1B WNT5A PON2 WIF1 LIMCH1 LYZ EFNA1 GPRC5A
JADE2 SEL1L3 ID2 TBX3 SEPHS1 CCL2
